# yohimbic acid-4082

Organism: Homo sapiens
Source: Harmonizome dataset CMAP Signatures of Differentially Expressed Genes for Small Molecules
Set type: small molecule perturbation
Association: gene-small molecule associations by differential expression of gene following small molecule perturbation
Measurement: gene expression by microarray

Increased expression (99):
- KIF13A (kinesin family member 13A)
- SLC24A2 (solute carrier family 24 member 2)
- PBX2 (PBX homeobox 2)
- PDE3B (phosphodiesterase 3B)
- LRRFIP1 (LRR binding FLII interacting protein 1)
- ZNF500 (zinc finger protein 500)
- G3BP1 (G3BP stress granule assembly factor 1)
- SCD5 (stearoyl-CoA desaturase 5)
- DNASE2B (deoxyribonuclease 2 beta)
- GOLGA8A (golgin A8 family member A)
- RBMS3 (RNA binding motif single stranded interacting protein 3)
- UBR2 (ubiquitin protein ligase E3 component n-recognin 2)
- COL21A1 (collagen type XXI alpha 1 chain)
- HFE (homeostatic iron regulator)
- IL1RN (interleukin 1 receptor antagonist)
- LOC100294391
- JAKMIP2 (janus kinase and microtubule interacting protein 2)
- DPF1 (double PHD fingers 1)
- C1S (complement C1s)
- SMO (smoothened, frizzled class receptor)
- CLCN4 (Cl-/H+ antiporter 4)
- DBNDD1 (dysbindin domain containing 1)
- RET (ret proto-oncogene)
- SULT2A1 (sulfotransferase family 2A member 1)
- TGM4 (transglutaminase 4)
- FKSG49 (hepatocellular carcinoma-associated antigen HCA25b)
- GPR22 (G protein-coupled receptor 22)
- TNS1 (tensin 1)
- FGF9 (fibroblast growth factor 9)
- UST (uronyl 2-sulfotransferase)
- SH3GL3 (SH3 domain containing GRB2 like 3, endophilin A3)
- CMKLR2 (chemerin chemokine-like receptor 2)
- USP29 (ubiquitin specific peptidase 29)
- CTNS (cystinosin, lysosomal cystine transporter)
- ETV6 (ETS variant transcription factor 6)
- PLA2G6 (phospholipase A2 group VI)
- HSF1 (heat shock transcription factor 1)
- ATP8A2 (ATPase phospholipid transporting 8A2)
- PLK4 (polo like kinase 4)
- SARM1 (sterile alpha and TIR motif containing 1)
- GDPD3 (glycerophosphodiester phosphodiesterase domain containing 3)
- TNIK (TRAF2 and NCK interacting kinase)
- FRZB (frizzled related protein)
- L3MBTL1 (L3MBTL histone methyl-lysine binding protein 1)
- PRELID3A (PRELI domain containing 3A)
- NF1 (neurofibromin 1)
- BTBD18 (BTB domain containing 18)
- TBX6 (T-box transcription factor 6)
- FCAR (Fc alpha receptor)
- MCF2L (MCF.2 cell line derived transforming sequence like)
- SNRNP200 (small nuclear ribonucleoprotein U5 subunit 200)
- CAMK2B (calcium/calmodulin dependent protein kinase II beta)
- DCAF11 (DDB1 and CUL4 associated factor 11)
- ESRRG (estrogen related receptor gamma)
- CEP41 (centrosomal protein 41)
- CD200 (CD200 molecule)
- MAGEB2 (MAGE family member B2)
- GLB1L (galactosidase beta 1 like)
- IDI2-AS1 (IDI2 antisense RNA 1)
- LPIN1 (lipin 1)
- RUNX1T1 (RUNX1 partner transcriptional co-repressor 1)
- NAV3 (neuron navigator 3)
- MAPK11 (mitogen-activated protein kinase 11)
- SLC12A4 (solute carrier family 12 member 4)
- SCN11A (sodium voltage-gated channel alpha subunit 11)
- SCAPER (S-phase cyclin A associated protein in the ER)
- ABCA2 (ATP binding cassette subfamily A member 2)
- PKP4 (plakophilin 4)
- C11orf16 (chromosome 11 open reading frame 16)
- MADCAM1 (mucosal vascular addressin cell adhesion molecule 1)
- CNTN1 (contactin 1)
- EFR3B (EFR3 homolog B)
- EMC3 (ER membrane protein complex subunit 3)
- STAB1 (stabilin 1)
- PBXIP1 (PBX homeobox interacting protein 1)
- SLAMF8 (SLAM family member 8)
- LRRC37BP1 (leucine rich repeat containing 37B pseudogene 1)
- SPPL2B (signal peptide peptidase like 2B)
- COL1A1 (collagen type I alpha 1 chain)
- FSCN3 (fascin actin-bundling protein 3)
- MST1 (macrophage stimulating 1)
- ADCK2 (aarF domain containing kinase 2)
- INE1 (inactivation escape 1)
- ADAM28 (ADAM metallopeptidase domain 28)
- CYP3A5 (cytochrome P450 family 3 subfamily A member 5)
- TSC2 (TSC complex subunit 2)
- NPIPB3 (nuclear pore complex interacting protein family member B3)
- TBC1D2B (TBC1 domain family member 2B)
- SLC35C1 (solute carrier family 35 member C1)
- NPC1 (NPC intracellular cholesterol transporter 1)
- CALD1 (caldesmon 1)
- KCNH2 (potassium voltage-gated channel subfamily H member 2)
- COL16A1 (collagen type XVI alpha 1 chain)
- SULT2B1 (sulfotransferase family 2B member 1)
- DNAJB12 (DnaJ heat shock protein family (Hsp40) member B12)
- ADGRB2 (adhesion G protein-coupled receptor B2)
- F13A1 (coagulation factor XIII A chain)
- MOBP (myelin associated oligodendrocyte basic protein)
- CADM1 (cell adhesion molecule 1)

Decreased expression (97):
ABHD8, ADAM2, APOL6, ARHGAP24, ARR3, ATP1A3, ATP8B2, BAGE, BDKRB1, BFSP1, BTF3P11, CA11, CASP5, CD68, CDON, CFAP45, CGA, CGREF1, CHRDL1, CHRNB1, COX6A2, CYB5R2, CYP39A1, DNAH17, DNAJC3,
DNAL4, DPYS, DSPP, ETS1, EYA3, FAM120C, FGF23, FLJ21369, GPC3, GRTP1, HHAT, HOXA6, IBA57, IFT140, IL1RAPL2, IRF2BP1, KANSL1L, KCNS1, KDM8, KHDRBS2, KRT31, LIME1, LIMS2, LPAR4, LRRC61,
LY6D, MATN3, MBL1P, MED31, MGP, MRPS18C, MTSS2, MYO1D, NACA2, NGF, NPVF, NTSR1, ODF2, OLFML2A, OR2F1, OSBP2, PBOV1, PCDHA5, PGPEP1, PID1, PLPPR1, PODXL2, PRSS12, RAB40A, RAPSN,
REM1, RFPL3, RGCC, SERPINB2, SLC18A2, SLC4A3, SLC9A2, SMPD2, SMR3A, SPINK2, SPTBN2, STEAP4, TASL, THSD4, TIGD6, TNRC6B, TOP6BL, TRAC, TUBA4B, VPS50, ZNF222, ZNF749
